ELP2
Homo sapiens, Harmonizome dataset CM4AI KOLF21J CRISPRi Gene Perturbation Atlas

elongator acetyltransferase complex subunit 2.  (NCBI Entrez Gene Database, 55250)

Set type: gene perturbation
Association: gene-gene perturbation associations by differential expression of gene A following perturbation of gene B
Measurement: gene expression by RNA-seq

Increased expression (307):
ALOX15, BMP8A, CD300A, TNFSF13, GPR20, MID2, MYOM2, CA7, SFTPD, DRP2, C1orf141, FSCN3, GAPDH, PDE7B, DSG3, AIFM2, IGFL3, MAGEA3, ZEB2, PON1, PCDHB8, SERPINE3, OR2B6, DRICH1, SH2D6,
PTAFR, TMEM191B, MUC5B, UBA7, RGPD3, ATP8B4, SPAG6, FGF4, HRG, EBI3, NR2F2, CHTF8, CD34, MS4A12, ASCL5, POPDC2, IL17C, ANPEP, TENM2, NMUR1, ITIH2, SOWAHB, LGR5, PNOC, NPIPA8,
GNRHR, NCCRP1, B3GNT3, MMP28, CPLX3, ETV7, GYS2, CHRNB2, TNMD, QRICH2, EXOC1L, MGAT4D, RCVRN, RHCG, ASB11, SLC2A2, C1QTNF9B, TMPRSS3, WDR64, ABO, ABCA9, TUBA4B, ACE2, CLDN16, OPRM1,
MISP3, LINC02268, SPMIP3, SMIM45, H4C12, H3C3, KLF18, FNDC11, JHY, SPATA46, CFAP119, NSG2, SMIM36, LGSN, NPIPB8, SHC4, POMC, KLHL31, SLC35D3, SLFN14, SCRG1, IZUMO4, OR2A7, WEE2, PLVAP,
ZNF582, MYO7A, MAP3K7CL, PTPRH, TFPI, IRF8, CACNG2, TMEM179, SPDYE17, SH3TC2, LEF1, HAP1, ZIC4, IDO2, COL6A6, SCN10A, PEX12, ITK, RP1L1, DNAH1, TM4SF19, S100A14, IDI2, PIH1D2, DAPL1,
BTNL8, CXCR2, NANOGNB, SCML4, PLCD4, CSDC2, DQX1, ZMYND12, GPR146, FOXP2, PCDHGB7, NPPA, CALCRL, ADGRD1, EDN1, INSM1, IP6K3, TEX12, LRRC15, BEAN1, ACSBG2, CEL, CD200R1, ANKRD53, SMIM10,
SPHKAP, PCDHGA4, B4GALNT1, JSRP1, INHA, HPD, DLX5, AKNAD1, SH2D4B, GABRR1, CCDC27, NT5DC4, MT1M, METTL24, TEX36, CLCNKA, AOC3, SNTN, PTCRA, SLC36A2, SLC8A3, NOS3, POTEI, TMEM255A, SLITRK3,
PIK3C2G, SMPD1, DRC1, TGM3, PADI3, PRRX1, TTC29, IGFBP3, GPRC5A, SHOX, PLA2G1B, WFDC10A, MAPK11, ANGPTL3, PTGDR, GSDMA, CACNA2D1, NICOL1, GSTM3, TAC1, CCDC78, ATP5F1B, UBE2K, ANOS1, CHLSN,
KIAA1549, HSD17B10, CPEB4, MTMR6, NIBAN1, RPL13A, TOM1, GTPBP10, CYP27A1, TLN1, MTNR1A, BRD7, ZNF174, SH3KBP1, DDIT4, C17orf107, SLC37A4, FERMT2, MAP3K20, LMNA, PCDH11X, NHSL1, PZP, BEST4, KCNK17,
TBC1D2, ZNF76, DDR1, SYN3, RPS9, JARID2, HLA-C, DNLZ, SLC25A37, BOP1, NAPEPLD, ZNF275, KLRG2, NYNRIN, ACAD10, GSTO2, ATF5, SLC7A11, NRP1, RPL39L, GPD1L, RPS24, MT2A, H2AZ2, CDC40,
RPLP2, HELQ, SPDYE5, GULP1, H3-3A, HDAC7, DOCK3, SNX24, DVL1, PSAT1, H2BC12, EFNA5, EFHD1, SEPTIN1, SERF2, RUMY2, ARPC1A, FRMD8, PFKP, TFAP4, INTS11, CXCL12, PKD2, RXRB, SLC25A6,
EPS15, BLVRB, EIF1, PHGDH, KIF20A, HLA-B, IARS1, RAC1, SPSB4, SPIN4, MAGI3, NAP1L2, IGF2BP3, TPK1, CARS1, LHFPL3, KLHL4, PTPRA, ZNF667, DAPK2, MBOAT2, CD7, CPSF7, PHLDA2, FGFR1,
RPL36A, RAD51C, TMSB4X, STXBP5, EPS8L2, RGS12, PIK3R5

Decreased expression (156):
F13A1, ZNF853, NBPF14, SUMO4, THAP10, CP, ARMC5, PKD1L3, KLHDC7A, USP2, ABHD18, SMIM10L1, CFAP77, FOXA2, PKD1L1, CEP19, SYNDIG1L, DPPA3, MRO, CRYGB, PGBD4, MST1R, TMC3, IL2RB, PI15,
DNAAF8, HTRA3, MASP1, CMKLR1, LECT2, ARHGEF33, C1orf167, IZUMO1, CPNE5, TMPRSS11D, HRH4, CARD14, ALKAL1, MOB3C, ZNF540, KLHDC8A, LOC124902694, MATN4, DUOX1, DKKL1, SPEF2, SLA, CAGE1, HSD17B13, DNMT3B,
FOS, IQCE, USP19, TTC7A, PDZRN3, VDR, ECSCR, EFNB3, PPP4R3A, MAZ, NYAP1, MYLK3, PLEKHA2, NPHP3, HMG20A, COL8A2, MTOR, FAM120AOS, EHD1, C11orf65, SMIM11, PLOD2, UTF1, CCNC, RNF168,
MANEA, DEPTOR, C10orf95, ABI3, MUC4, NABP1, SLC16A12, PPFIA1, DIABLO, RILPL2, COL4A3, GALK2, IGSF3, ELP2, GCH1, ATP6V1C1, TST, GATC, GRB14, NMRK2, TXNDC5, MACROD1, JUNB, RNF220, NMD3,
CMKLR2, EFCAB10, FAM110B, RAPGEF4, PBX4, NOS1, PAPSS1, TSACC, ZFAT, MSH3, FAM171B, MED13L, HHAT, SLC25A35, ZNF112, IKBKE, CA10, ROR2, EBAG9, COX14, AP1M1, ZIM3, RABEP1, TCF15, SPAG9,
HLA-DOA, PAK5, EIF2S1, CYTL1, EIF3B, NFE2L3, PIP4K2B, NRDC, MTFR2, DLGAP2, OXSR1, PSMD13, CD46, ANKRD42, CACNG7, RASL12, CCDC148, IQGAP2, SQLE, FBXO41, SLC66A2, DNAH9, CLCN4, PET117, TOMM22,
ZNF74, P4HA3, ZNF677, MKNK2, ZNF800, CPAMD8
